# CPC006 HT29 24H-pp-30-11.1

Organism: Homo sapiens
Source: Enrichr library LINCS L1000 Chem Pert
Set type: genes differentially expressed after treatment with a drug or compound
Resource: https://clue.io/

Up-regulated or higher (101):
AAGAB, ACAA2, ACOX1, ACSF2, ADAM17, ALDH1L1, ALOX5AP, AP2B1, APOC4, APOD, APOE, ARMC6, ASGR2, ASH1L, ASMTL, ATF2, ATG4A, ATP6V0A1, ATXN2L, AVIL, BICD2, BRCA2, BTF3P11, C2CD2L, CAD,
CALM3, CAPN9, CARD8, CASP6, CBLL1, CCDC144A, CCDC25, CCKBR, CDC14B, CEP76, CEP85, CFAP68, CNOT1, COIL, COL4A3, COPZ1, CPD, CPNE6, CPSF7, CUL4B, CYP2E1, DCAF6, DECR2, DHX9, DPT,
DTX2, ECPAS, EPRS1, FERMT2, FIS1, FRMPD4, FZD9, GART, GCLC, GDF3, GTPBP8, HEXB, HNRNPH2, HTR5A, ICAM2, IGHM, IL17RB, IL17RC, INO80B, ITSN1, JAG2, KCNMA1, KDM4A, KIAA0319L, KIF3B,
KIT, LINC00574, MEAK7, NCKAP1, NPHP4, NRSN2, NRTN, NTRK1, NUP133, P2RY2, PACSIN3, PAX4, PHKA1, PKP3, PLS1, PTMA, PWP1, RELB, SIGLEC8, SPICE1, SYNRG, TADA3, TCTA, TRIB3, TSKU,
ZNF329

Down-regulated or lower (31):
AHNAK ANXA11 AQP9 ASMT ATP2B1 BCL2L1 BMP15 CCND3 CORIN CTRB2 CXCL13 DNAL4 DPP6 DR1 EXO5 FGFR2 HCG4B IGFBP1 IGFBP2 MELK NPC1 REX1BD RPS6 TNIP1 URI1
VAT1 ZNF783 ZSCAN12 ZSCAN16 ZYX ZZEF1
